Organism: Homo sapiens
Source: Enrichr library LINCS L1000 Chem Pert
Set type: genes differentially expressed after treatment with a drug or compound
Resource: https://clue.io/

Up-regulated or higher (78):
ACHE ADAM28 ADAMTS7 ALG8 ALPG ALPP ANK2 ARHGAP26 ASIC2 ASMTL ATN1 ATP1A1 ATP2A3 CACNA1G CALU CASP6 CD4 CDC14B CENPS CHD1L CNDP2 CRELD2 CTBP2 CUL9 DDX60
DMP1 DUT EFCAB14 EIF2S1 ENPP1 ERG FAM149A GCAT GPD2 GRIN1 HSPA13 HTR5A IGHA1 INO80B ITGA7 IVD KAT7 KCNK5 KCNK7 KHDRBS3 KLHL20 KPNA6 KPNB1 KRAS LDB3
MAP2K7 MAU2 MTCL1 MVB12B NEU2 NQO2 NRG1 ORC1 OSBPL7 PDHX PDS5A PNKP PPP1R14B PRNP PRX PRY PTPN21 PTPRF RHOV SLC14A2 SLC29A1 SPICE1 TFDP1 TM4SF1 TNFSF13
WWC2 XK ZNF365

Down-regulated or lower (82):
FGA, ATG3, C1QBP, GNL3L, H4C4, SGCB, ATP5MG, DNAJC22, G3BP2, COL19A1, CCT8, TJP1, CACNB1, RAE1, ZNHIT3, ZMYM2, COL11A2, ARHGAP25, CD55, ARMCX6, ESRRA, ZNF79, ADAP2, SMYD3, ERLIN1,
FAS, TESK1, ADCY2, PSME2, LINC01565, MFNG, RFC2, CATSPERG, EVC, RRP8, EEF1D, UBE3B, ACTL7A, CDC25B, C19orf53, CCDC25, SLC2A6, ASPH, ACYP2, GNG5, NTRK2, TNFRSF21, BRCA1, AVEN, STK10,
ARHGEF2, ASGR2, TLR4, VCL, NPHS2, HLA-DMA, PTK2B, ALAS1, ZNF783, CDH10, KCNK1, CALR, CRB1, CACNG5, CACNG4, ZNHIT2, NFATC4, CTBS, ARHGEF9, SPDL1, BRD4, CD53, ZNHIT6, ZNF787, KXD1,
BMP1, CDHR1, ATXN7L1, C6orf62, GINS2, ID2, GRIN1

Gene list: CPC017 SKB 24H-jte 013-10.0
